# BRD-K50387473_XMD-892_A549_24_h_3.33_um

Organism: Homo sapiens
Source: Harmonizome dataset LINCS L1000 CMAP Signatures of Differentially Expressed Genes for Small Molecules
Set type: small molecule perturbation
Association: gene-small molecule associations by differential expression of gene following small molecule perturbation
Measurement: gene expression by L1000 assay

Increased expression (4):
CITED2, GPNMB, HAPLN1, MMP12

Decreased expression (7):
SPINK1, FGG, HPGD, FGB, 1060P11.3, IGLV3-19, F5
